Organism: Mus musculus
Source: BioGRID ORCS
Library: GECKO v2 (mouse) (CRISPRn, knockout, Cas9)
Format: Pool, phenotype screen
Genes scored: 19983
Analysis: Delta Z scores
Study: Hoshino A (2019), PMID 31618756

Hits (2968):
Atp5if1, Abcb1b, Timm10b, Kdm8, Slc25a5, Slc25a4, Pink1, Phip, Phf6, Stard7, Nelfb, Nes, Nkx2-9, Vps33a, Cdh24, Agk, Med26, Vmn1r62, Slc25a42, Itgb1, Timm29, Sf3a1, Ap1g1, Mutyh, Prelid1,
Prdx6b, Zic5, Zfp445, Alg5, Emc3, Vti1a, Atp6v1f, Rgma, Adgrl2, Ctxn1, Pum1, Elp1, Mos, Scgb1c1, Pir, Krt6a, Yipf1, Usp8, Rpl8, Xntrpc, Mcub, Ppp1r8, Vps54, Ctu2, Sox3,
Tln2, Kcnc4, Pecr, Smarcb1, Rragc, Ipo4, Naif1, Emc1, Il19, Or14j6, Ing3, Cdh15, Tomm5, Slc7a6, Faim, Phyhipl, Lrrc10b, Epb41l5, Cntn3, Get4, Asxl2, Fmo5, Zfp869, Ptprs, 42249,
Or8g35, Melk, Prr9, Brd8, Cyp17a1, Parp10, Jakmip1, Per1, Ubxn6, Slc25a10, Glycam1, Angpt1, Eif4g2, Tbc1d16, Clns1a, Trabd2b, Rfk, Spry4, Lyrm9, Mta1, Stk11, Dynap, Nuggc, Cd247, Bmp6,
Irx4, Mcpt2, Pcdhb10, Atp6v1e1, Ldha, Nos2, Kcnb1, Rab32, Aimp2, C1qtnf5, Myh7b, H2ac6, E2f2, Timm10, Macf1, Calcoco1, Ngb, Asb7, Fbxl16, Pelo, Slc35g1, Plch1, Mcm3ap, Or2v2, Ppm1d,
Bag1, Nhsl1, Ifit1bl2, Gpi1, Pcca, Stam, Ier2, Fermt2, Or1aa2, Rapgef5, Elk4, Lrp2, Klhdc8a, Ticrr, Trim32, Acsl4, Card11, Zbtb7b, Rfx7, Zc3hc1, Mmd, Prtg, Caprin1, Sgf29, Rhbdd2,
Abraxas2, Vmn1r184, 9530068E07Rik, Rsrp1, Ppp1r11, Cox6a2, Sphk2, Crnkl1, Nop10, Timm9, Rab9, Hk2, Vps41, Bcl7a, Arhgap40, Taf7l2, Sbf1, Emsy, Acsm1, Acsl5, Nudt22, 4930571K23Rik, Lgi3, Spon2, Ocm,
Ralyl, Sult2a1, Nsmce1, Or51e1, Cacng5, Elf3, Ctr9, Lmx1a, Tbl1xr1, Ccdc184, Or7e174, Cct8, C2cd4d, Ifi205, P2rx6, 1700030J22Rik, Tmem243, Stmn1, Ufl1, En1, Sf3a2, Osgin1, Apbb2, Naa10, Ess2,
Cimap3, Nup155, Pdgfrb, Pcdha4, Asgr2, Jph3, Rubcn, Ddit4, Ppie, Dguok, 3110021N24Rik, Mill1, Ptgfrn, Prss32, Nudt12, Rem1, Arpc1b, Dppa5a, Pfdn1, Cdh4, Mptx2, Cep112, Magi1, 2510009E07Rik, Per3,
Hddc2, Mt1, Pgbd5, Diras2, Or10h28, Armh3, Bmp8b, Mcf2l, Bmp7, Lekr1, Cym, Myh14, Fyb2, Smu1, Skp1, Ccz1, Prpf6, Ccdc30, Il11ra1, Bsg, Ccdc59, Rprd1b, Proser1, Rnf214, Iah1,
Kctd7, Cnot2, Fgd2, Best1, H2bc13, Actg1, Ndrg1, Sertad1, Hyal2, Acin1, Zfp69, Rundc3a, Coq9, Txnl4a, Acsbg3, Dact2, Tspan9, Gtf2e1, Nlk, Emc6, Ccnq, Tbx18, Vmn1r81, B3gat3, H1f5,
Timd2, Ppp4r2, Psmc6, Klf9, Gdf6, Nrg1, E2f5, Smc2, Top3b, Gpn3, Kti12, Mgat4b, Dusp18, Pi4kb, Zfp948, Cpsf7, Rab3gap2, Or10s1, Igf1r, Srpk3, Or6z7, Krabd3, Upf3a, Zbtb9, Zfand2a,
Lpar6, Ccnc, Cdc42, Rpa2, Polr2f, Ar, Olfml2b, Ca8, Rhox3c, Traf7, Lrrc74b, E330034G19Rik, Erich6b, Scube2, Tas2r140, Hspa1a, Ing1, Slit2, Oas3, Cenpn, Ndufs4, Psg18, Tomm7, Cep19, Plcb3,
Vmn1r2, Hsd17b11, Esp16, Dgcr8, Ros1, Fam174b, Chst5, Arrdc3, Fig4, Neurl2, Reps2, Rspry1, Rarres2, Lamtor2, Csf2rb2, Etnppl, Ap1m1, Degs2, Dennd4a, Sos1, Apof, Cdk5rap2, 4933402J07Rik, Lzts3, Adgrl3,
Tnfrsf23, Med20, Flg2, Fryl, Penk, Dbp, Npc1, Pmf1, Or4a15, Kctd9, Ibtk, Rbm33, Stoml3, Iars1, Slc25a25, Fignl2, D1Pas1, Kiss1, Utp23, Alox5ap, Oosp2, Slc13a4, Zcchc3, Avpr2, Ankrd52,
Spryd3, Atf6b, Col22a1, Gtf2h5, Prorsd1, H2ac7, Maf, Vmn1r238, Mpdz, Atg4d, Gsc, Sh3yl1, Serpinb9c, 1700031F05Rik, Or5d41, Or52ac1, Eif5a, Hoxa10, Rab3ip, Accsl, Spns1, Obp2a, Ifna1, Zfp668, Trim25,
Tmem235, Rin2, Cntn5, Maob, Arid5b, Mt4, Apol10b, Lamtor1, Endov, 9430038I01Rik, Oscp1, Sgcz, Lrp5, Pik3r4, Ccr7, Numb, Reln, Or9e1, Vma21, Chdh, Unc93b1, 2310009B15Rik, Rap1b, Acadvl, Dbpht2,
Msl1, Tmc8, Dicer1, Tcta, B2m, Pou4f1, Tas2r135, Zfp46, Krt84, Cpsf3, S100a11, Fan1, Ccl24, Cd164l2, Arid2, Fimp1, Prdm8, Fuca1, Rraga, Ddx5, Akap17b, Cwf19l2, Rab11b, Nkg7, Hivep1,
Hspa5, Slc18a2, Sardh, Zfp553, Cybrd1, Ranbp9, Nploc4, Dnali1, Abhd18, Nt5m, Tubb3, Defb18, Ranbp3, Srsf1, Tram2, Edf1, Cpsf2, Fam20c, Nop58, Lrrtm3, Cidec, Scfd2, Morn5, Ppp1r3g, Aadat,
Klk6, Bsx, Katnb1, Marcksl1, Fcgr1, Lmnb1, Mocs1, Rita1, Kif18a, Ifi35, Plekha8, Xlr5b, Cdc73, Kcnk3, Pask, Cfap20, Golga5, Vmn2r67, Eef1e1, Nfe2l2, Klk8, Zdhhc18, Or13c25, Nup50, Grik4,
Rps6ka1, Ercc6, Nos3, Lbhd2, Med6, Usp20, Mup9, Mup19, Mup16, Mup10, Mup18, 9930111J21Rik1, Or10d1, Znrf3, Sox17, Or5b118, Elmo2, Or14c41, Smarca4, Cyp2c68, Vmn2r109, Nrip1, Or10x1, Rad54b, Nrxn2,
Pfn3, Epo, Cav2, Trerf1, Cxcl5, Pigc, Srsf10, Cyp4a12b, Ifnar1, Cd151, Hyal6, Lrg1, Igsf23, Sun5, Nox4, Sufu, Map3k13, Brd7, Dnaaf10, Ttc41, Ptcra, Pdzd7, Limk1, Pigb, Eri3,
Fundc1, Abi2, Npbwr1, Smim35, C1qtnf2, Ifna5, Yae1d1, Or2z9, Fkbp6, Cstf2, Htr6, Eed, Pdlim7, Garin5b, Pakap, Gpx7, Vmn2r74, Rgr, Gabrr1, Pprc1, Fam151a, Lipa, Scgb1a1, St6galnac4, Dnajb1,
Cd300lb, Slc9b2, Psmd7, Ppp3r2, Man2a1, Mybbp1a, 4930426D05Rik, Gpr39, Ndc1, Cdc42ep1, Serping1, Or4c12, Myo1g, Ntan1, Plpp2, Xlr4c, Xlr4a, Cyp4a12a, Ube2d2b, Rad54l2, Bcl6, Ccl21b, Zmynd10, Mmab, Rpl7l1,
Sh3tc1, Mocs2, Drc11, Spmip6, Plekha2, Zscan4c, Shfl, Il18bp, Kifc3, Vmn1r48, Gypc, Foxred2, Cnot8, Nr2c2ap, Hsd3b3, Lyset, Selenop, Afm, Sigmar1, Vars1, Hrh4, Tmem125, Tha1, Hvcn1, Foxc1,
Znrf4, Zfta, Acp1, Vmn1r19, Cpm, Cyp26a1, Asic1, Or8g2, Ddb1, Pcp4, Zfat, Btg2, Rrs1, Lrrc63, Pcbp2, Rims4, Lsm8, Rab9b, Or4c123, Plppr2, Lpl, Or52e19b, Gng2, Ago2, Haus2,
Ccl19, Slc4a10, Drc7, Drc4, Klk1b3, Slurp2, Fos, Fbxl6, Sec13, Hyls1, Or2c1, Adam8, Or51f23b, Ints11, Kyat3, Cmip, Tmem106c, Akr1c19, Atp6v1b2, Bmp4, Susd5, Lrrc40, Mov10, Zwint, Lrrc51,
Dip2c, Smcp, Nup93, Klf13, Tmem50a, Ccdc107, Chrnb1, Trmt44, Efcab14, Ccn3, Crygs, Clspn, Hoxb6, Hbp1, Ndufc1, Chmp1a, Eif2ak2, Zfp160, A430005L14Rik, Smarce1, Gpr146, Il11ra2, Srxn1, Or10u3, Pla2g15,
Rmc1, Proc, Myorg, Llgl2, Pramel1, Rad1, Slxl1, Rab7, Slc39a9, Cep72, Ewsr1, Nek2, Prl7a1, Cpsf4, Adcyap1r1, Gnb1l, Top2b, Trpc3, Ptpn4, Ifrd1, Zfp316, Adamtsl1, Haus5, Ogfod2, Zmynd19,
Stfa1, Ankrd11, Lynx1, Fbxo43, Lif, Eif3k, Klf14, Hibadh, Gstt4, Sumf1, Hkdc1, Rpl28, Gjc2, Fcho2, Map3k11, Srgap1, Brca2, Bsnd, Ndufa7, Hrh2, Ilkap, Zfp960, Sppl2b, Zyg11b, Ckmt2,
Myrfl, Pbrm1, Enpp1, Ptch2, Dydc1, Cpz, Fbxl15, Tdrd1, Fhod1, Kif5b, Stt3b, Vmn1r191, Mapk7, Klhl34, Tmbim6, Sorbs3, Haus6, Arhgef5, Fam53a, B3gnt9, Pfkl, Nap1l5, Spdl1, Utp18, Ercc6l2,
Creb3l4, H2bc4, Or5g29, Or8g17, Ihh, Mindy4, Kank3, Tat, Or13a28, Ltc4s, Snrpn, Pdcd2, Sod1, Wdr1, St3gal3, Polr1b, Ppp1ca, Ddx52, Flnc, Gdf15, Pcdha9, Tagln, Rpl6, Mrrf, Dnm2,
Ssr4, Or2y10, Zfp385c, Zbtb37, Pmepa1, Zfand4, Ebp, Gjd3, Zfp566, Nr2c1, Prkcd, Nbdy, Usp39, Dock2, Ccdc162, Tfeb, Rilp, Fam221a, Hmgb2, Vmn2r92, Cops5, Gcm2, Prkca, Rab12, Sall4,
Lbhd1, Atp6v1d, Ubash3b, Reg3d, Sec14l1, Or4a67, Csf2ra, Ttc7, Tnfrsf13c, Tspan32, Vmn2r121, Myh9, Rad9a, Jaml, Ank1, Syt16, Capzb, Phb2, Unc13b, Fam228b, Dync1i1, Sla, Nr1h3, Tacc1, Ngfr,
Zfp451, Calhm6, Sntb1, Nufip2, Lkaaear1, Mllt3, Vmn1r86, Taf3, Stub1, Lat2, Or6z5, Mn1, Pcdhac2, Eid1, Vma22, Eipr1, Tas2r119, Apol7e, Cct3, Maneal, Chil4, Clxn, Med12, Mettl6, Ctrc,
Ipcef1, Zfp608, Cisd2, Rcc2, Or51a24, Tars1, Vmn1r83, Cyp2j5, Prpf31, Adam29, Kif14, Ubl5, Ott, 9930111J21Rik2, Tuba1c, Slfn1, Zfp14, Vmn1r178, Irgq, Syt10, Aph1b, Frmd4b, Rragd, Serpine2, Prr12,
Vwde, Exog, Vps8, Bloc1s2, Dusp1, Rabac1, Adcy6, Ano3, Kcnk7, Cdc50a, Zdhhc2, C3, Eef1a2, Vgll2, Ulk3, Spaca3, Cerk, Btnl10, Katnbl1, Or5ar1, Or5b120, Btnl1, Brd4, Tssk4, Ubxn7,
Pole2, Zbtb7c, Vpreb3, Cyp2c69, Klhl17, Defb40, Abhd1, Xlr3a, Hspa13, Nucks1, Pou1f1, Mcemp1, Lox, Wnt1, Tmem41a, Cmtr2, Rps27, Tlcd1, Frrs1l, Neu4, Ackr1, Taf7l, Clip1, Pcnt, Gpr15lg,
Ccdc166, Atp13a3, Phtf1, Hivep3, Aebp2, Tnnc2, Cracdl, Ppfia1, Ckap4, Rnf145, Gatad1, Pcsk1n, Or52ae7, Dnaja2, Uspl1, Snapc5, Gda, Cd209a, Xlr5c, Xlr5a, Coq10b, Tns4, Lst1, LOC666331, Or2y1f,
Neurl4, Hoxc11, Toe1, Taar7a, Nfkbie, Ankrd13c, Serpina1e, Lrrc19, Ube2g2, Krtap14, Gprc5d, Fgf14, Get1, Tmem151a, Nup37, Hps6, Lsr, Kras, Cyp2a5, Ifnb1, Casp3, Lix1, Fam184a, Plp2, Tceal6,
Hey1, Rusc1, Ubxn11, Sgk1, Epb41, Dok6, Fam217b, Klhl9, Ppp4r3a, Ssxb5, Carhsp1, Vip, Smim5, P2ry4, Prpf3, Angptl1, Or5p67, Amtn, Gabre, Arhgef7, Scand1, Polr2j, Pcdha2, Msantd5f2, Msantd5f4,
Epha10, Tgfbr2, Tmem203, Or2bd2, Rhoh, Dcps, Tmem181a, Padi1, Psat1, Olfm2, Prrg2, Limd2, Ccl21a, Vsig10, Lysmd2, Adissp, Spmap2l, Or52s6, Flcn, Zfp946, Frg2f1, Galnt4, Or51ah3, Lalba, Dlgap4,
Mcfd2, Zfp974, Rsph3b, Or8s16, Olfr257, Srbd1, Zcchc14, Frmd5, Zfp709, Spata31g1, Plcb4, Krt90, Ubl7, Dhcr7, Slc38a7, Tnfaip6, Dnajb13, Smpx, Rflnb, Mrpl21, Or13p3, Nudt14, Bzw1, Or1e16, Hnrnpd,
Dio3, Mafg, Rnf180, Nek5, Kdsr, Parp6, Gstm4, Snrnp70, Polk, Cyp2b19, Gpc4, Urb1, Fam186b, Ccdc180, Or10d5, Mocos, Acvr1c, Etfdh, Plch2, Gucy1b1, Slc35b1, Efna2, Pgls, Gpc3, Sec11a,
Ralgps2, Fshr, Chst8, Arpc2, Anapc15, Zzef1, Bahd1, Sult1c1, Trpa1, Zfp959, Taf13, Slc7a3, Ftsj3, Ppib, Tnfaip2, Bpifb3, Galnt7, Or5b97, Ankrd44, Stx19, H2ac23, Zfp628, Zfp229, Rab11fip1, Pcdhac1,
Sgcd, Calm5, Vps11, 42250, Amd1, Tas2r116, Fthl17e, Dbnl, Kcnk1, Sirt3, Pigo, Cdkn1a, Kxd1, Abcg5, Pcdha11, Gabbr1, Acap1, Itgb7, Rabggta, Aire, Rnf166, Gpx1, Vps45, 4930579F01Rik, Tdrp,
Apol7b, B020004C17Rik, Esrp1, Naip5, Uck2, Rhbdf1, Impa1, Timm22, Ptger4, Ctnnbip1, Or14a258, Fsbp, Rab30, H2-M10.6, Hus1, Pigz, Naa15, Abhd17c, Mup2, Mup15, Mup14, Mup12, Mup11, D17H6S53E, Nop16,
Pglyrp1, Acat1, Col20a1, Cenpu, Trappc2b, Myh8, Arhgef39, Cyp4f16, Plk2, Pitpnm2, Tnfrsf1b, Slc26a2, Nrtn, Foxk2, Gpr141b, Ppa1, Scgb1b2, Ubfd1, Or10p21, Aldh6a1, Ern2, Slc44a1, Nkx6-2, Il22b, Foxs1,
Dmbx1, N4bp3, Supt3, Ccdc174, Tsks, Stard8, Rpl27, Or56b1, Rlf, Cldn4, Fbxo6, Wfdc9, Pgk2, Mtss2, Il22, Pcdha10, Twsg1, Faap100, Dynll2, Dis3l, Rab38, Znhit6, Dnaaf5, Pwwp3b, 4930519F16Rik,
Borcs8, Prelp, Or5ak25, Kprp, Or11h7, Umodl1, Cimap1c, Fbln5, Irgc, Smpdl3a, Krt79, Krt32, Ubxn2b, Ntn3, Upf3b, Dnase1l3, 1700013H16Rik, Pla2g12a, Pcdha1, Syk, Ago4, Hcfc2, Trp53i11, Olfml1, Dab1,
Orc6, Ybx1, Gap43, Krt26, Spink14, Snx15, Gabrg1, Epyc, Ankrd54, Nepn, Cpt1a, Pex5l, Tmem121b, Dnase1, Zfp957, Dnajc12, G6pc3, Ckap5, Rnase4, Defa31, Defa23, Slc9a5, Slc15a4, Potefam3e, Tssk3,
Galnt12, Slc38a5, Usp24, Cyp2e1, Fads3, Nqo1, Saxo4, Dcaf12, Etfb, Klhdc4, Vmn1r61, Or5aq1, Khk, Clec14a, Samd7, Pde1a, Nckap1l, Tnrc6c, B9d1, Serpinb6b, Ap2s1, Lrrc17, Ugt1a9, Ugt1a7c, Ugt1a6b,
Ugt1a6a, Ugt1a5, Ugt1a2, Ugt1a10, Ugt1a1, Sulf2, Magea8, Gabarapl2, Galnt10, Or52d3, Vmn1r3, Raf1, Or5b94, Or8d4, Pcdha12, Htatsf1, Zxdb, Or5d40, Sbspon, Tsnax, Or51aa5, Rnase9, Kcnmb4, Mnat1, Alg1,
Morn1, Sack1b, Ddx60, Foxd3, Ptov1, Uroc1, Pkp4, P2rx4, Apol8, Pla2g7, Kcnh7, Nrn1l, Slc35a3, Naf1, Adm2, Prss22, Lingo3, Itgb5, Ppp2r2b, Eps15l1, Bmp10, Rnf103, Rwdd2b, Nxph4, Epm2aip1,
Ebf1, Caap1, Gosr1, Serpinf2, Krtap19-5, Oip5, Or8b1b, Ammecr1l, Zbtb46, Or2j6, Anks3, 1700065D16Rik, Brs3, Pcdha4b, Tmprss9, Mtdh, Kif24, Elavl4, Gdf5, Or10ag57, Ces1c, Or4f56, Pla2g4a, Nip7, Psma8,
Lzts2, Or1e33, Snrpd1, Pmp2, Ptgs2, Ccs, Ucn2, Bcl7c, Cdo1, Ptgir, Sds, Or6c6, Tcf23, Tgoln1, Gm44501, Cplx1, Or2ak5, Skor2, Usp45, Ift43, Evx1, Ncaph, Cyp27a1, Mbd1, Grem2,
Wtap, Obox2, Mettl13, Mthfsd, Abca5, Ddhd1, Wdr31, H2bc24, H2bc23, Obp2b, Prmt8, Pabpc5, Cxcl2, Thsd1, Cfap97, Tektip1, Apool, Dcakd, Fbxw16, Carns1, Scgn, Tcstv7a, Or10v5, Tas2r137, BC061237,
Kcne4, Ppox, Adam17, Ttc33, Csnk1d, Knstrn, Or8b50, Or2ag20, Slc22a8, Foxo4, Gcgr, Cnksr3, Or52n2, Ddx54, H2-Ea, Ppp3cc, Jtb, Spink12, Cdh6, Nbeal1, Traf3ip2, Hapstr1, Snrk, Zbtb11, Fcgrt,
Agtr1b, Trpt1, Fzd6, Ciao1, Fas, Vmn2r70, Plce1, Mbd2, Thnsl1, Slc20a2, Ttc9b, Siah1b, Isoc1, Cimip5, Fadd, Myef2, Phkb, Cfap43, Cyp2r1, Rxylt1, Tceal8, Proz, Or5w8, Nrg4, Pcdhga12,
Hlx, Or5w10, Lrrc46, Ssxb9, Naa11, Ube2z, Zfp958, Zc3h7a, Or5as1, Cltc, Xrcc1, Prkar1a, Zbtb34, Cnga1, Tefm, Ern1, Spmap1, Tmem74b, Hrc, Vmn1r-ps103, Mcat, Pcdhga4, Raph1, Kif5a, Tmco5a,
Gtsf2, Ogg1, Immp2l, Pcdhgc3, Ccdc74a, Nos1ap, Serinc2, Tars3, Nom1, Caskin2, Zmat2, Utrn, Fgg, Sdr16c6, Wnt4, Or5j1, Or52a20, Aimp1, Kir3dl1, Hint2, Vrk3, Tmc7, Pcdhga10, Ggt1, Slc30a2,
Gaa, Nin, Slc38a9, Adamts15, Gml2, Vps29, H2ac12, Ceacam13, Slco4a1, Arfgap3, Npy, Zfp111, Or1e19, Csnk1e, Pcdhgb5, Trdmt1, Pate5, Vegfd, Camta2, Slc7a13, Vmn1r93, Vmn1r114, Stip1, Jakmip3, Ambn,
Cyp4f40, Pcdhgc5, Uevld, Pds5b, Vps9d1, Pcdhga5, Znrf2, Gch1, Il23a, Galr2, Sema7a, Spink8, Astn2, Vstm5, Esd, Or2r3, Cdcp1, Fgf4, Csnk1g3, Panx3, Or11a4, Or2ad1, Pdk4, Krt75, Vmn1r174,
Vill, Rcsd1, Hipk3, Tor4a, Cpa5, Fosb, Colec10, Rhof, Huwe1, Vmn1r126, Rflna, Ppp1cc, Ssxb1, Anapc2, P2ry14, Cfdp1, Slc6a17, Fbxo38, Ube2a, Evpl, Mrps15, Tex26, Prl7d1, Lypla1, Rock2,
Agpat1, Ctsl, Leprotl1, Tapbp, Zbed3, Mxd4, Setbp1, Txndc17, Ceacam10, Pitpnm3, Agmat, Il20, Cd52, Serpina6, Msantd1, Pramel14, Sgo2a, Ifitm10, Or1l4, Pdxk, Trpc6, Or5h17, Mapda, Rcan2, Stil,
Hyal5, Abca17, H2-DMb1, Actrt1, Pik3cd, Foxo3, Tek, Vmn1r20, Coa6, Syt4, Abca14, Cited2, Hnrnpu, Zfp931, Zw10, Usp15, Pcp4l1, Evx2, Shank1, Arhgap19, Or4f57, Crhr2, Vgll1, Erln, Itgam,
Mdh1, Tmem126b, Pmm2, Vmn1r6, Cbx1, Npy4r, Nudcd3, Skint2, Cd3g, Itsn2, Hif1an, Ly6g6f, Elp5, Nudt11, Potefam1, Cib4, Or56a3b, Cdk2, Ano8, Adk, Oser1, Pla2g4f, Atox1, Foxe3, Adarb2,
Or52i2, Mrps2, Smim15, Vmn1r121, Spata31d1d, Tec, Chrna9, Nav3, Cd209d, Card14, Fabp7, Trarg1, Traf6, Urgcp, Rnf181, Brme1, Cks2, Zfp36l3, Or11h6, Or8k41, Ptger3, Rnf133, Tmem45a2, Rax, Nudt10,
Ms4a8a, Shox2, Rab33b, Tm7sf3, Nherf2, Dsg1c, Taf12, Ahsa1, Igf1, C1qb, Pibf1, Or4f62, Tdrd6, 9330182O14Rik, Lpcat2, Azi2, 2010315B03Rik, Bfsp2, Fchsd1, Luzp2, Or4d10, Klhdc7b, Gpr139, Nsun4, Fabp5,
Ttc28, Or4c118, Ptgdr, Cyp2c39, Bcl2l14, Zbtb2, Cdh2, Mtch2, Cypt12, Or4b12, Coq3, Ptprk, Hoatz, Eddm3b, Cfap46, Ccnyl1, Lhfpl4, Adprm, Prep, A630073D07Rik, Vmn2r13, Gk, Fam184b, Hcfc1r1, Abca8a,
Psg29, Nat8f2, Atp8a2, Pten, Tmem220, Pafah2, Cux1, Vmn2r120, Ppp1r27, Mettl21a, Mfsd2b, Nr2f1, Mmp8, Arhgap10, Actbl2, Nfib, Zfp872, Zfp976, Lypd6, Cmah, Lrrc2, Trim27, Farsb, Hltf, Fxyd3,
Dpf1, Taar8c, Zfp747, Lrrc56, Magea2, Chrne, Pdcl, Nsmce2, Arl6, Zeb1, Mmel1, Bod1l, Bcl7b, Srpk1, Trim56, Bbs12, Rfxap, Smlr1, Ebna1bp2, Rps10, Sucla2, Kat8, Pnn, Slc12a1, Entpd6,
Yipf7, Naip2, Noxo1, Rab3il1, Dglucy, Pbk, Erdr1x, Or1j1, Usp1, Morc3, Ncf4, Cnfn, Klra9, Pcdh19, Mmut, Mtg1, Cebpb, Svs3a, Med1, Krt6b, Drd2, Wac, Or8c20, Creb5, Lurap1l,
C1qtnf4, Plekha3, Ccdc182, Ube2e2, Acot6, Cdh10, Dct, Zfp276, Actl6a, Jak2, Or52m1, Pbdc1, Htatip2, Gab3, 1700012B07Rik, Phaf1, Zfy2, Phldb1, Dennd2d, Crp, Kctd5, Jarid2, Akip1, Sugct, Dtwd2,
Pea15a, Or10ak16, Tjp1, Csdc2, Dnajb6, Ccdc89, Ttll4, Gpr142, Magea3, Vmn2r103, Tbc1d32, Zfp748, Tas2r130, Shisal1, Ano1, Slitrk3, Lrriq1, Smox, Sos2, Apold1, Pla2g2d, Tanc2, Trim68, Ndufv1, Ifngr2,
Lmntd1, Htr3a, Adnp2, Cndp2, Sesn3, Mcur1, Ncapg, Pih1d2, Wrap53, L2hgdh, Scgb2b12, Lin7b, Or8k28, Slc39a2, Kcns3, Dcdc2c, Raet1a, Fbxo11, Zfp532, Atxn3, Prss34, Abcb4, Mbnl2, Esyt1, Gramd1c,
Bclaf3, Maz, Tecr, Mrps22, Trp53, Clybl, Armcx5, Eif3h, Esp23, Ilf3, Mrpl51, Or6c214, Cds2, Cpped1, Terf2, H3c15, Sh3bp5l, Prr29, Scarb1, Jph2, Hcls1, Pla2g2a, Ndufa2, Clvs1, Csde1,
Abcb5, Or4c107, Asb4, Serpina1d, Echdc3, Tgoln2, Or2at1, Vmn1r85, Rasgrp1, Klrg1, Alkbh8, Cdkl2, Grk3, Or14a256, Sh3bgr, Acoxl, Ranbp1, Ptch1, Rtl1, Pex11b, Ndfip2, Or8j3c, Mapk3, Rffl, Rtkn2,
Ubl4a, Arl6ip1, Or7e173, Tmem165, Cinp, Or6c75, Cnnm4, Ldb2, Oas1g, Nlgn3, Ccl9, Pmaip1, Scarb2, Asah1, Pdx1, Smcr8, Tafazzin, Or2ab1, Pcsk4, Pmch, Or10u4, Polr3g, Or11g27, Hs6st1, Tchp,
Qrich1, Gpc1, Icam1, Pex1, Stk26, Zswim1, Hook1, Tmprss11b, Vmn1r223, Gnl1, Phf20l1, Cyp3a41a, Pcnx1, Nsd3, Ppt2, Serinc1, Ptbp1, Rps26, Txndc9, Cdk5rap3, Zfp438, Armcx3, Acp2, Sval1, Wdr19,
Fbxo34, Zscan20, Speer1m, Fgf8, Ung, Nbl1, Zdhhc19, Opn5, Or4c121, Dnase1l1, Ttc39d, Kdm5c, Ap2a2, Krtap19-9b, Rnf115, Cyp2a4, Cstf2t, Mthfd1, Atp8b4, Brd10, Pdp1, Fabp4, Oxtr, Cpa6, Abcb6,
Vmn2r104, 4931429L15Rik, Tmem240, Alkbh2, H4c8, Zfp612, Atp2b4, Foxred1, Hs3st5, Dync2i1, Aldh16a1, Or1e17, Cacna1g, Asic5, Prrg3, Cnga3, Eef1b2, Cyyr1, Htr1b, Fen1, Rpp14, Mrps6, Vmn2r43, Spdye4a, Or4s2b,
Or12k5, Trp53i13, Slc25a1, Nlrp9b, Clk1, Rhot1, Slc22a17, Il12rb2, Qrich2, Serpina3c, Gpd1, Dlst, Ergic2, Igfbp2, Slc8a3, Zfp13, Nek11, Fxyd6, Ssxb10, Nup35, Tcf24, Fnbp1l, Plk4, Cdc7, Zfp598,
St3gal6, Lhfpl1, Or10h1b, Fbxw13, Or5w1b, Ly6g5c, Kcnip1, Mst1r, Hsf2, Coq4, Cntd1, Stk35, Myh3, Kdm1a, Or6n2, Milr1, Fndc11, Rrn3, Sco2, Zfp516, Prepl, 4930503E14Rik, Thumpd2, Aif1, Calhm4,
Trib1, Cd209e, Cox16, Dnai3, Dpep3, Rwdd4a, Evi2, Lacc1, Lrrc61, Keap1, Fpr-rs6, Or8j3b, Armc8, Agps, Commd10, Stx6, Qrfprl, Cdk14, Or5al6, Sptb, Or1f12, Ppp1r14a, B3galnt1, Polr2e, Kitl,
Cfap418, Mfap5, Srrm1, Eri2, Trp53rkb, Exosc6, Ccdc73, Vmn2r108, Or2f1b, A830018L16Rik, Rasl12, Def6, Mfsd1, Rhot2, Tubgcp3, Gjc3, Sdhaf1, Guca1a, Krtap16-3, Trpc2, Slc19a2, Ubn2, Or52ab7, Umps, Lvrn,
Iscu, Mkx, Zfp408, Elovl5, Idh2, Bricd5, Tfb2m, Manba, Tsga13, Pdhx, Ccdc27, Or5k15, Morc1, Mphosph8, Man1b1, Rdh13, Ebf4, Prr11, Gtpbp8, Fam124a, Mrpl20, BC031181, Nccrp1, Pimreg, Nlrp4e,
Or2v1, Glt6d2, Thoc2, Zbtb43, Cyp11a1, Rgs2, Grpel2, Esrra, Ankrd34c, Cyp3a41b, Pgam5, Pld1, Amigo3, Arhgef15, Ric3, Col9a2, Il10rb, Htr4, Fbxl7, 42255, Zfp799, Eif3c, Eml3, Ptger2, Tnfrsf1a,
Or3a1c, Cdk5, Msl2, Or1a1, Slc25a43, Nagk, Or13c3, Fetub, Crip1, Fbxo21, Dhtkd1, Or52h7, Nacc1, Adgrb3, Gcc1, Armcx1, Sel1l2, Medag, Kdm4d, Zdhhc16, Gsn, Grsf1, Ppp2r1a, Minpp1, Esp36,
Pex12, Cep250, Zan, F3, Slc9d1, Il17ra, Neto1, Gys1, Pa2g4, Or5m13b, Vkorc1, Dcstamp, Sdcbp, Ift56, Pkhd1l1, Or6c3, Ndufb11, Parpbp, Smarcad1, 5730507C01Rik, Atp8b5, Or52z13, Phlpp2, 1700067K01Rik, Polg2,
Sdc3, Acox1, Mrps10, Pnpt1, Cdhr3, Slco1b2, Scgb1b24, Kif2b, Or5ae2, Rps11, Trim21, Notch1, Vti1b, F12, Washc4, Rag2, Racgap1, Mcam, Naglu, Coa8, Tceal9, Vmn1r68, Ppip5k2, Eif4g1, Snx8,
Atl2, Serac1, Klhl2, Bag6, Cyb5b, Slf1, 1700122O11Rik, Apol6, Or14c39, Smyd4, Slc66a3, Kcnd3, Or2ag2b, Morn2, Rnf149, Plat, 1810065E05Rik, Birc2, Agr3, Naaladl1, Tmprss12, Pou2f3, 2310033P09Rik, Efna4, Atg9a,
Cyp2d26, Or10g1, Fpr2, Pygo2, Art5, Slc26a9, Rab11fip2, Btaf1, Ddx41, Ntn1, Slc9b1, Tldc2, Dennd6a, Tektl1, Adamts14, Ear1, Or52b4, Mamdc4, Vmn1r80, Ndufc2, Megf8, Terb2, Ccdc112, Asb5, Pramel20,
Or9r7, Ndufs8, Cnp, Or8k21, Mrpl18, Dsg1b, Prr13, Ercc4, Atp5f1c, Nfrkb, Toporsl, Gk5, Sms, Nrg3, Trpm7, Unc80, Zfp597, Tjp3, Rtn4rl2, Prss51, Acbd7, Tnfaip8, Rnf167, Prr19, Tmc6,
Vmn2r8, Fkbp15, Ccdc181, Hcn3, Or51a39, Psma5, Tmem40, Ttc39b, Plekha1, Ncald, Tcte2, Kifc5b, Gstp1, Ins1, Ptchd4, Or2a7, Cstdc6, Pdzd9, Susd6, Acy1, Slc27a4, Ccrl2, Gys2, Zfp944, Coro7,
Ca10, Nup62cl, Zfp866, Lias, Ndufs7, Uba5, Alkal2, Spr, Pcdhb2, BC048943, Sgsh, Enkur, Psma7, Or2w4, Or7a39, Rab25, Or52e2, Rnf2, Slamf8, Slc35f4, Ints12, Nmd3, Abcc6, Fam171a1, H2-M1,
Tescl, B3galt4, Cd200, Stim1, Or7g12, Taf6l, Rybp, Megf10, Ybey, Slc39a5, Ikzf2, Zfp442, Mrps35, Or5d47, Tmem230, Ccdc15, Usp51, Selenon, Auh, Kif27, Carm1, Sod2, Cldn13, Parp3, Or5h23,
C1qbp, Magea9, Has1, Nlrp10, Eif5b, Ppargc1b, Nudt16l1, Smpd3, Ap1ar, Dld, Or4a47, Ndufa3, Or4c115, Zfp595, Stfa2l1, Sh3bgrl, Psmb7, Psmb5, Or5t7, Slamf7, Ocstamp, Mypop, Slc39a8, Hivep2, Zmym2,
Slc25a19, Topors, Ccdc157, Rrp1, Bdnf, Cfap77, H4c16, Ptp4a1, Gcfc2, Cox5b, Kcne2, Hsd3b4, Gps2, Spata31, 1810024B03Rik, Hephl1, Rgs9, Ice1, Patl2, Cd96, Pcdhb4, Atp6v1e2, Ndufa9, Acer2, Ramp3,
Cdk5r2, Fbxw20, Atp5pd, Map3k12, Chmp6, Tsfm, Nup210, Psma4, Fdps, Fxyd4, Slc1a6, Ccdc122, Srgap3, Mrpl10, Tmem210, Ndufb5, Nemf, Cox4i1, Adra1a, Hmmr, Zc2hc1b, Ndrg2, Sfxn1, Alkbh5, Zdhhc13,
Cyp2u1, Uqcrb, Kcnh1, Or7g34, Selenok, Ndufaf4, Ckmt1, Efhd1, Nf2, Smim18, Resf1, Cabs1, Coa5, Nck1, Dand5, Mrpl55, Neb, Spic, Ier5, Zbtb14, Gatb, Or6p1, Klri1, Trpm5, Or2p2,
Ndufaf8, Cyct, Ces2f, Zkscan3, Sltm, Cox18, Tmem139, Cd36, 1110059G10Rik, Tor2a, Baz2b, Gle1, Cops7b, Cdk6, Exosc9, Pdlim1, Pde1c, Zswim4, Pld2, Or5w12, Mertk, Or5b21, Or8c16, Sv2b, Fpgt,
Gadd45g, Mapkapk2, Elof1, Tor1b, Tpd52, 1700020A23Rik, Psg17, Steep1, Rbm6, Strn, Hoxa6, Zfp61, Baz1b, Slc5a12, Zfp110, Chac2, Mrps23, Nmi, Vmn2r57, Or2h1b, Me3, Gnrhr, Calm2, Cacng3, Mterf2,
Ncoa7, Arih2, Cyp2c38, Fign, Sap130, 1700008P02Rik, Necab3, Aco2, Hps3, H4c12, Vmn1r208, Dnah7b, Diablo, Armc2, Or2y1b, 4930453N24Rik, Cd300lf, Mnt, Ube2n, Gadd45gip1, Cd83, Or10a48, Ormdl1, Cthrc1, Ndufa8,
Trmt6, Zkscan2, Mmrn2, Myadml2, Hccs, Mterf4, Rpusd3, Wls, Efcc1, Reep6, Ly6d, Urod, Pparg, Tssc4, BC048679, Nudt18, Timm8a2, Tbc1d10b, Hykk, Pex7, Pcdh15, Il23r, Apcdd1, Chchd5, H4c18,
Pigr, Iqsec2, Vsx1, Krtap4-9, Secisbp2, Hmx2, Dlat, Vmn1r198, Nf1, Jund, Chmp2b, Gxylt1, Dgke, Ccdc102a, Kcnn4, 4833420G17Rik, Dtx3, Scamp5, Ust, Cd320, Ndufa1, H2-L, Gsk3b, Or11n2, Ndufb3,
Cox7c, Or5m3b, Tcp11, Mrps33, Rheb, Tcerg1, Spred1, Ifi27, Ptprh, Zxdc, Zfp87, Arhgap33, Mrpl19, Mcoln2, Susd4, Mtg2, Cttnbp2nl, Pzp2, Clec4a3, Cflar, Magi2, Mafk, Chmp4c, Clcn3, Vmn1r180,
Cdpf1, Lysmd1, Mrps30, Ap1m2, Zfp472, Timm8a1, Vmn2r80, Clpx, H2-Q10, Fam32a, Or2m13, Rgs5, Slc4a1, Cand1, Mrm1, Pdss2, Chn1, Hspd1, Kcnj10, Ndufaf5, Xpo5, C9orf72, Adamts3, Cherp, Upk1b,
Dap3, Best3, Atp5pb, Dmac1, Snx31, Psmb6, Prcp, Ddi2, Cox19, Mybph, Irak3, Mrpl34, Prrc2c, Slc25a48, Or10ag56, Znfx1, Or4c35, Klhl24, Aste1, H4c17, Klhl15, Cdin1, 1110004F10Rik, Bpifc, Gtf3c1,
Gabpb1, Vmn1r51, Cct2, Sdhc, 4930563M21Rik, Sec14l5, Acot8, Bbip1, Pla2g4d, Asf1b, Cox6c, Trf, Fam220a, Cyp7b1, Mrpl47, Zfp943, Or14j8, Zfp773, Alox12e, Psmb4, Cyc1, Pnp2, Slc35d3, Tsr1, Nono,
AB124611, Vmn1r18, Col1a2, Apob, Tcstv2a, Spmip3, H4c11, Cipc, Mrpl1, Wnt3a, Smoc1, Ndufb8, Gal3st2, Hoxd10, Tnip2, Slc6a14, Cd109, Apba2, Fkbp1a, 4930519G04Rik, Alx4, Aspm, Dhx40, Zfp418, Gfm2,
Zmiz1, Chil3, Samd14, Mrps7, a, Defb8, Ate1, Tex44, Prrc2a, Cep95, Oplah, Cyp4f15, Lemd1, Prg4, Cfap69, Dagla, Cox17, Rasa2, Otud7a, Fam163b, Surf1, Mrpl44, Txlng, Ndufv2, Slc25a16,
Lamc3, Or10g1b, Spns3, Scgb2b3, Atp6v1c2, Ube2v1, Amotl2, Ndufa6, Zbtb32, 4921509C19Rik, Cluh, Dapk3, Lars2, Zfp616, Hint3, Atp5me, Dusp26, Aatf, Mdfic, Bbs7, Glul, Chodl, Cetn4, Map2, 2010106E10Rik,
Hsf4, Tmprss13, Sdhaf4, Ndufa11, Cox8a, H2-Oa, Trappc1, F10, Or7g19, Or4c11c, Myl12a, Smg5, Glrx5, Adad2, Arhgap21, Kbtbd2, Rnf113a1, Mier2, Oxsr1, Fdx1, Cfhr2, Zfp759, Pfn1, Helt, Or1j19,
Fh1, Pex10, Timmdc1, Sco1, H2-T22, Mybpc3, Arl14, Tas2r122, Pus1, Siah1a, Cyrib, Arvcf, Tm4sf19, Atp1a2, Ppp3r1, Vmn2r39, Upp2, Coxfa4, Mid2, Mr1, Coq5, Ndufa5, Higd2a, Dgat1, Iba57,
H2ac10, Gba1, Las1l, Fcer1g, Safb, Agmo, Pet117, Adam10, Clec4a4, Isca1, Tmem70, Ston1, Cldn15, Piwil2, H1f9, Spata2, Agbl5, Farp1, Ggct, Bcs1l, Gzmd, Tedc2, Or2a25, Kcnt2, Mrpl37,
Azin1, Ddx28, Mest, Ndufb10, 4833439L19Rik, Smim10l1, Cops9, Chat, Rtn4ip1, Atat1, Nol8, Adh7, Pgap1, Ube2m, Sdc4, Met, Lilra6, Psmc5, Or1e34, Ptpn12, Nek1, Cycs, Slc66a2, Bod1, Spata9,
Or5p51, Cib1, Rrp7a, Ly6g6c, Scyl2, Mrpl45, Irf4, Ccr4, Slc6a20a, Dhrs7b, Mto1, Gpatch8, Dcx, Uqcc3, Ndufaf3, Creg2, Pate4, Zfp456, Atg2b, Sdhb, Ndufb2, Elovl1, Echs1, Mrm2, Rfx4,
Vmn2r59, Mtfmt, Slc25a51, Hsd17b10, Atp1b3, Nsun5, Cs, Rcor2, Cox10, Cox6b1, Txn2, Traf2, Cyp2c23, Cmc2, Oxa1l, Pdhb, Pdha1, Cars2

Screen: Regulators of mitophagy in C2C12
The authors screened for loss of mitotracker labeling of mitochondrial membrane as a marker for mitophagy
Cells: C2C12 (myoblast cell line)
Setup: Timecourse, 10 Days
Phenotype: protein/peptide distribution
